Organism: Homo sapiens
Source: CM4AI KOLF21J CRISPRi Gene Perturbation Atlas, Harmonizome

Up-regulated genes (195):
ABCG5, ACE2, ACIN1, ACKR2, ACR, ADAT3, ADCK1, AMH, ANO9, APBB3, APOL3, ARHGAP20, ARHGEF5, ARK2C, ASCL1, ASIC1, ASIC5, ATF5, ATP6V0D1, B3GNT6, BLOC1S3, BTBD19, C10orf90, C13orf46, C1orf162,
C20orf96, C5AR1, CD48, CDC14A, CES5A, CHD6, CHTF8, CLIC5, CMPK2, COL19A1, COMMD4, COPZ2, CORO6, COX7A1, CPA3, CRY1, CSTL1, CT45A1, CTAGE9, CXCR2, CYGB, CYP2D6, CYP4B1, DBH, DGCR6,
DHH, DIO3, DNAAF1, DNAJC6, DNASE1L2, DSG1, DYNAP, EBLN1, ELFN2, ENDOU, EPB42, ERVMER34-1, ESR2, FAM167A, FAT1, FIBIN, GARIN1A, GBP6, GGTA1, GJD2, GNA15, GNE, HHIPL2, HRG, IL9R,
IQCN, ITGAL, KCNE2, KCNJ1, KLRF1, KRT80, LCN9, LGALS12, LGI1, LPO, LYVE1, MAB21L4, MAEL, MAGEB17, MAN2A1, MARK2, MATN1, MILR1, MISP, MMP10, MSH6, NAA11, NALCN, NAPSA, NDRG1,
NECAP1, NHLH1, NPIPA9, NR0B1, NTRK2, NWD2, OCIAD1, OOSP1, OPTC, OR1L6, OR2AG1, OR2D3, OR2H2, OR51I2, OR51M1, OR52H1, OR9Q1, ORM2, OTOP2, PCDHB11, PDE4DIP, PEX3, PIRT, PITX3, PIWIL3,
PLA2G2C, PNMA5, PODN, POU6F2, PRB4, PRLHR, PRM1, PROP1, PROX2, PRSS51, PSORS1C1, PSTPIP1, PTPN12, PXDC1, QTRT1, RAB7B, RAMP3, RASSF10, RAX, RBM22, RNF168, RSPH4A, RTL5, SCN10A, SEPTIN11,
SIDT1, SIGLEC15, SIX1, SLC10A5, SLC25A34, SLC29A3, SLC35B4, SLC51A, SLC6A12, SLC6A17, SLITRK6, SLX1A, SMPDL3B, SOSTDC1, SPACA4, SPDYE11, SPEM1, SPMIP1, SPP2, SRL, SSTR1, SSTR3, ST18, TAS1R3, TAS2R43,
TCTN3, TDO2, TEX48, TEX52, TMEM132E, TMEM151A, TMIGD1, TMPRSS11F, TNFSF10, TNFSF13B, TNFSF4, TNIP3, TTC9B, UBE2A, UBQLN4, UGT2B11, VN1R2, XPNPEP2, YIPF3, ZNF71

Silenced gene: EFNB2
